Organism: Homo sapiens
Source: Harmonizome dataset Tahoe Therapeutics Tahoe 100M Perturbation Atlas
Set type: drug perturbation
Association: gene-drug perturbation associations by differential expression of gene following drug perturbation
Measurement: gene expression by RNA-seq

Increased expression (100):
EGFR, PABPC1, ERO1A, FAM13A, GNPDA1, RPS3, PTPRM, GPRC5A, NDRG1, ARRDC3, P4HB, HMGA1, MKI67, FHIP1A, PCBP2, SEC61G, LRP1B, RPL37A, GCLC, TMSB10, IGFBP3, MT2A, RPS8, PTPRJ, RPS12,
CEACAM6, SMAD3, SLCO4A1, SEMA4B, CAMTA1, GRB10, RPL5, PLEC, GAPDH, TPD52, EEF1G, RPL7, CYP24A1, RPL17-C18orf32, MCL1, PHLDA1, KCMF1, PPP2R2C, LRRFIP1, S100P, MXD1, HNRNPA1, MYH9, RNF213, B2M,
ELF3, POLR2A, KCNMA1, MSN, SLC38A1, RPL23, SFPQ, RPS29, RPS27, SLC6A6, RPL35A, RBCK1, KMT5B, RPL6, RUNX1, NCKAP1, RPS2, TMEM45B, HILPDA, FUBP1, ANKRD10, KMT2E, SLMAP, GUK1, SREBF2,
NUP58, RPL13A, KDM6B, RPS25, RPS17, SMURF1, KANSL1, FLNB, MAP3K5, ARHGAP26, KRT7, MGAT5, MED13L, CCNY, SQSTM1, CEACAM5, GANAB, LIMCH1, AP1S3, HNRNPU, GPBP1L1, PFN1, RPL11, EPHA2, KDM6A

Decreased expression (100):
LMO7 OSMR HSP90B1 ITGB1 HSPA5 DDX17 ELL2 HDLBP CANX TOP1 LOC112694756 ZC3H11A TES CD55 ARIH1 LAMA4 GOLGB1 BZW1 BTG1 TXNRD1 PTMA NABP1 PTGS2 H1-0 RPLP1
YWHAZ AHNAK BMAL2 PKM GM2A PJA2 CXCL8 VCL SLTM PGK1 GRAMD1B BLZF1 KDM3A MORF4L2 NFE2L2 PNRC1 ERRFI1 ABLIM1 SENP5 SP100 IER3 SEC31A ETS1 ARHGAP5 NPC1
PARP14 MYOF RAD21 FBXO11 LRBA NSUN6 COPA BRWD3 GSK3B ITGA2 SEC24D CALM1 SPAG9 SRPRA EIF1 SMYD3 ANKRD12 PDIA3 BRWD1 AGO3 LAMC2 JMJD1C RBM39 TJP1 LDHA
STAT1 TPTEP2-CSNK1E BIRC6 RPL4 ZNF638 DNAJC3 APLP2 SETX ARPC2 OXSR1 TAX1BP1 RAB1A RPS24 ZRANB2 CDCP1 ARFGEF2 EXT1 LMAN1 SIPA1L1 TRAPPC9 RAB10 SEMA3C PATJ TM9SF3 ARCN1

Gene set: Almonertinib (mesylate)_NCI-H1573
Almonertinib (mesylate) perturbation in NCI-H1573 cell line (Tahoe Therapeutics)
